# GPR82 knockdown 96h HA1E

Organism: Homo sapiens
Source: Enrichr library L1000 Kinase and GPCR Perturbations
Set type: genes differentially expressed after knockdown, knockout, mutation or overexpression of the named gene
Resource: https://clue.io/

Up-regulated or higher (300):
SPATA6L, ZNF787, PARK7, NOC4L, PTGS2, PRPS1L1, ACTL6A, RAB40A, ZNF79, PAX3, SMIM2, TELO2, KXD1, MTNR1A, BRAF, EMX1, ALLC, CYSLTR1, CDKN2A-AS1, FLJ13224, LCP1, CYRIB, SNAP29, SLC6A11, MRFAP1L1,
KLHL9, NCOA3, TRMT2A, GTPBP10, MTAP, TTC21B, TTC22, TMEM127, TRAM1, CYB5A, KCND1, TMEM177, RAD51D, POM121L9P, NEUROD2, HCG4B, MTMR8, SEPTIN6, ACACA, SPAM1, MIER2, EIF3L, TSSK2, GNPDA1, MYO19,
FBXW10B, GPR12, KIF13A, CYB561, CHRND, XCR1, MYCNOS, KIF25-AS1, AIDA, ZNF780B, TRPC7, DHX40, ABHD6, EZR, RAD1, ERVMER34-1, KLF17P1, YEATS2, RPL7, QTMAN, SYCP1, FANCE, IGSF9B, DUSP21, MIA3,
SCUBE3, PER2, LIN7A, RPS3A, LINC00474, PRAMEF12, ATP8A1, ITPR1, KRT9, ONECUT2, MAGIX, VPS33B, IL4, CAPN11, RNF216, USP34, CFAP44, CTAGE1, SLC49A3, NUCB2, TACR3, DRC9, PAPOLB, LOC100128640, CES1,
CDK5RAP2, ZNF665, RMND5B, ELOC, CBY1, TTC23, CBX8, ZNF480, TSPAN9, ASAP1-IT1, CAMK1D, ARNT, KAZN, CENPC, CSTA, CSGALNACT2, ANKMY1, NOX3, RGS19, SND1-IT1, RPP40, SYT12, TOR4A, NGRN, TPT1,
PRMT2, CEBPG, MFAP3L, RHPN1-AS1, SLC25A30, PPP1R17, CRYBA4, TAB2, DDX52, MKRN7P, CACNB2, CELA3A, DHDDS, LOC730227, AMELX, DTWD1, MTFR1, CYP4F8, GNRH2, CYLC1, TEP1, GPATCH2, ST3GAL6, SERP1, OR2B6,
PARP16, RALGDS, ZBTB7B, IL9R, CDC42EP2, STAT5B, UBIAD1, MGC2889, ZNF35, TRIP11, INSL6, BCL2L2, MAGEB4, ZNF573, CORIN, CATSPERG, DDB1, LCOR, CCKAR, ZNF232, PGAP6, LRRC23, NAA40, ACD, SNX29,
DAPK1, CLTCL1, KCNA10, LOC100287387, SUCLG1, THPO, FRAS1, HEMK2, AFF3, TCOF1, C1GALT1C1, LRRN2, CHAT, HPS4, MMP26, S1PR5, ADAM7, GEMIN6, FAM50A, SLC15A1, KAT6B, MYB, GABRA4, MCUB, ALOX5,
GLRB, LINS1, BNIP2, SOCS7, B3GALT5, FFAR3, RFWD3, TAF4B, VPS54, CTRC, KRTAP2-4, SLC35E1, IFT56, ASMTL-AS1, TP63, NDUFA6, PRR34, SLC6A3, ERN1, CACNA1E, EMC7, F2RL3, HMGA2, P2RY10, ADAM29,
HTR1F, RCVRN, LIMS3, PRKAB2, SDC3, PKDREJ, GTF3C3, RAP1B, SLC4A10, EEF1D, CDON, PISD, HEY2, ELOVL1, HP, SNPH, FERRY3, NPC1, CCDC30, TSKS, H6PD, SCIN, DGCR8, FAM76A, AKR1A1,
YBX3, SERPINI2, CSF3R, BCAN, ZNF208, MAPK4, EHD4, MCHR1, ZNF702P, SPG21, LRRTM4, FCGR2A, CRYBG2, NAV3, TP53BP1, DCAF4, SPAG11B, PITPNM3, CCDC51, POU2F1, PAX5, FRMD4B, CRISP1, TNFSF11, GPX5,
URB1, ELP6, NCR2, SLC1A4, XPNPEP1, EPPIN, NXF2, TBX10, TREX2, POLD4, SLC1A6, CIT, GARNL3, ZNF395, ZNF174, HSD3B1, LY6G5C, SERPINA10, SPAG11A, SPATA31F2P, FCGR2C, MEOX1, FMO5, LFNG, GRM1

Down-regulated or lower (300):
AAAS, ABCB9, ABHD11, ABHD17B, ACADVL, ACSM3, ACTN2, ADAM19, AGK, AKAP6, ALG3, ANXA2P3, ANXA7, AP4S1, APOBEC1, ARAP1, ARK2N, ARL2, ARMCX5, ARMH3, ASIC4, ASPHD1, ATF4, ATF6B, ATG13,
ATG2B, ATP6V0A1, ATP9B, ATXN7L3B, AZGP1P1, B3GAT3, B4GALNT1, BAZ2A, BCKDHA, BICD1, BIN3, BIRC5, BMI1, BORCS8, C1QA, CACNA1H, CALCB, CAMKMT, CCDC102B, CCDC82, CCDC91, CCNB1, CD180, CDADC1, CDK10,
CDKL3, CDS1, CELF2, CEP41, CHD8, CHMP1A, CHST3, CIC, CMA1, CNGB1, CNGB3, COG4, COL4A1, COMMD3, CREB3L1, CRTC1, CRY2, CSPG4, CTCF, CTNNA3, DDX47, DESI2, DHPS, DIO1, DNAJA4,
DNAJB4, DNAJC1, DR1, DRD2, DRP2, DUOX1, DYNC1LI1, EBF2, EDC4, EEA1, EEF1G, EMC1, EPHB2, ERMAP, FAM153A, FAM182B, FARSA, FASTKD4, FBL, FBXL18, FGF23, FHL3, FLRT3, FUBP3, FUT8,
FXR2, FZR1, GALK1, GEMIN2, GFRA3, GJA1, GLT8D1, GNA14, GPS2, GRIN2B, GRIP2, H2AJ, HECTD4, HLA-DMB, HLA-DQA1, HMMR, HNRNPC, HS3ST2, HTR4, HTR6, HTR7P1, HUNK, IFNA6, INPP5K, INTS3,
IPPK, ITGAE, KAT8, KCNAB2, KCNH6, KCNK10, KEL, KIF15, KIR2DL2, KLK12, KRR1, KRT84, KSR1, LARGE1, LBR, LIN7B, LINC00652, LINC01963, LMNA, LOC100294145, LRFN4, LRRFIP2, LSM14B, MC1R, MCPH1,
MED16, MED31, MEP1A, MGMT, MICU1, MIS12, MTA1, MUC8, MYF5, MYH14, NCLN, NDRG3, NDUFS2, NEDD4L, NIPAL3, NISCH, NKTR, NOL10, NR1I3, NRDC, NTNG1, NUMA1, OR10H2, OR7A17, OXSR1,
P2RY1, PADI1, PAK4, PAPOLG, PARPBP, PCBD1, PCNX2, PCNX4, PDCD6IP, PEA15, PELP1, PFAS, PFKFB4, PFKP, PI4K2A, PIBF1, PIGV, PITX3, PKN2, PLA2G6, PLCB4, POLDIP3, POLR2E, PPEF1, PPIH,
PPM1G, PPP1R12A, PPP2R5A, PPP3CB, PPT2, PRDM5, PRKAR1B, PRKY, PRX, PSME3IP1, PTBP1, PTPN2, RAG1, RASSF8, RC3H2, RCHY1, RNASEH2B, RNF185, RNF5, RNLS, RPL7A, RPS2, RPS6KB1, SAFB, SARDH,
SBNO2, SCGB1D2, SCN2B, SCN7A, SELP, SEMA3B, SEMA4F, SENP6, SETD1B, SETD2, SGSM2, SH2B1, SLC13A2, SLC22A13, SLC35B1, SLC37A4, SLC38A1, SLC68A1, SLC8A1, SMC3, SPAG7, SPART, SRR, ST14, ST6GAL1,
STAC, STAMBPL1, STIL, STUB1, STXBP2, SYMPK, SYNGR3, TAAR3P, TBC1D1, TBL1Y, TBX19, TEAD1, TEX13B, TIE1, TIPRL, TMCO1, TMEM209, TMEM259, TNK1, TPGS2, TRAF3, TRIP12, TRMT5, TRPC4, TSR2,
TUBA1A, TXNDC15, USP36, VPS39, VPS45, VPS53, WASL, WDR59, WNT8B, XPO7, YEATS4, YME1L1, ZBP1, ZC3H7A, ZCCHC14, ZDHHC6, ZDHHC7, ZFP2, ZNF335, ZNF358, ZNF365, ZNF518A, ZSWIM8, ZWINT, ZZEF1
